PIAS1 (DataSet_03_333)
Homo sapiens, KnockTF

Method: differential expression after knockdown or knockout of a transcription factor or cofactor; direction is not given

Most changed genes, in the source's order (500):
ID3, IGFBP3, SLC1A7, PIAS1, SLC25A1, CDH2, ID1, DDC, ADIRF, UGT2B11, P4HB, UGT2B28, SNORA12, NKX2-2, PIP, SNORA79, IL1R1, IFI44L, UGT2B10, SLC26A3, PARM1, SLC7A5, ELL2, FBN2, BCAT2,
VTCN1, SMPDL3A, UGT2B7, ALDH3B2, KAT2B, CNN3, ZFP36L2, UBA1, ERMP1, ABCC5, PLEKHF1, TSPAN5, EFNB2, JAG1, HCP5, PDGFC, HNRNPUL2, CAPZA2, MAP3K5, TRIM21, SMAD6, ATP1B1, MYO1B, CHST15, IFI27,
REEP5, IFNB1, CAMK2N1, ACTR2, FAR2, TMED9, BCKDK, PFKM, PRDX3, SLC40A1, SSR1, ADAMTS1, CHCHD10, LY6E, ARF4, EPB41L4A-AS1, CXADR, CNPY2, RDX, TNC, SERTAD4, RASL11B, PLSCR3, SLC35A1, H2AC25,
ATP6V1D, H2BC21, SCPEP1, HNRNPA3, IGFBP2, RAB13, TMEM45B, LYSMD2, CBX6, SOWAHC, CERS6, DOCK2, KCTD3, SLC39A1, LPIN1, SOX4, TIMP1, FSIP1, CA11, KRT80, REEP6, EEF1A2, PTGES3, SLC16A14, SNF8,
HERC3, MARCKSL1, GLRB, ADIPOR2, C1orf115, STC1, SNORA61, SOX18, ANXA9, FAM216A, PRODH, SLCO2A1, INSIG2, SLC46A3, AZGP1, TNS3, ECH1, CTXN1, RBM47, CBX5, UGT2B17, ELAPOR1, TBCB, GOLPH3L, ADCY3,
CA12, PRRT3, CNTNAP2, NFKBIA, HES6, DPYSL2, ZNF791, RNF181, RING1, BCAR3, PPP3CA, H4C8, SDC4, FAM217B, RABEP1, RHOC, LRRC31, PVALB, CHAF1B, CRIP1, LAP3, TRIB1, IRF2BP2, GNPDA1, MYLIP,
TLE1, IFI6, ZNFX1, NFIX, CA2, TP53INP1, PGM3, TEAD2, FZD4, TGFB3, CALML5, TNFRSF12A, DNAJC9, RAP2C, JUN, NCAM2, CYRIB, PPIH, IER5, RABL3, ALCAM, ATOSA, STC2, S100A10, HIPK2,
EDARADD, FAT1, RNASET2, OASL, ZMPSTE24, PJA2, SPINT2, PXMP4, SACK1D, ODC1, DDX60L, XBP1, PITPNM1, MAP7, LRRFIP1, OAS1, CYSRT1, RFTN1, STAT2, VPS72, UQCC2, MAP6D1, TACC1, LRRC8A, SYS1,
B4GALT5, DHCR24, NUMB, C1orf56, LOC389493, VAMP8, SCCPDH, METAP1, GEMIN4, ADISSP, PTPRK, MAP4K2, RMI2, TERC, SHROOM4, RNY5, DHRS7, PALLD, EIF4A2, PRMT3, ARHGAP1, STK36, STT3A, FAM110B, ROMO1,
OAS2, SERP1, H2AC6, NCOA7, IFT43, DIMT1, LSM3, TPRG1L, DECR1, BMP4, RSAD2, ID2, EPHA4, IRX4, UFC1, KATNB1, NOC3L, RHBDF1, GATA3, GPR180, SLC22A23, MB21D2, ANXA5, NBL1, NRIP1,
NRK, PYCR2, GLA, BGN, UBE2E2, URI1, MLLT11, EMC3, CREB3L2, PFDN1, SDF2L1, CCDC86, SCD, PSMB3, DDAH1, TM9SF3, KLF2, EXT1, MTURN, ITPR1, KCTD15, RRS1, CHMP4B, EAF2, CD9,
LOC541471, CHD9, CDKN1A, PRDM4, IER3, SAP18, APEX2, RRM2, SLC25A22, NDRG1, TEX2, EPN3, ANO6, SNORD104, MX1, UQCRQ, RNY4, MPC2, UAP1, EDRF1, SNHG9, AIMP2, CAB39L, CREB3L4, CLCA2,
ACLY, SLC25A39, TAOK1, HSD11B2, KRT17, PDXP, SLC16A9, HEATR1, GLUD1, MTIF3, EFHD2, LIMCH1, SLC25A4, MPHOSPH6, NUDT3, H2BC8, MELK, PRICKLE2, DANCR, ASAP3, HLA-A, SH3GLB2, RLF, PCYOX1, MAPK3,
TACSTD2, TMEM123, TTC38, DDX60, MLEC, CCNC, HSD17B4, ARHGEF19, IFIT1, SLC12A2, SWAP70, HEBP2, SNAPC4, ACTR10, HNRNPH1, NNT, DEDD2, SHISA2, PKM, SIPA1L2, TSEN2, GATAD2B, ZMAT3, LDOC1, SCARNA14,
BCKDHA, CUEDC1, NVL, MTSS1, VPS37C, IGSF9, MUM1, COL16A1, DDT, LGALS3, DYNLRB1, PSMB5, PATL1, RPA3, SLC45A3, TMPRSS2, KIAA1217, MTMR11, PELI2, GRHL2, TK1, SUSD2, STMN3, SCARNA16, DRAP1,
UBA7, CSTB, SLC25A23, NOP58, INO80E, LSM7, GALK1, NPDC1, H1-10, GUCD1, FAM174B, EBP, FLVCR2, GLTP, SEC61A1, BLCAP, PIGY, VMP1, AGPS, VPS25, CIRBP, JUNB, PTOV1, ESPN, TMEM59,
TRAM1, F8A1, ISG20, KCNMA1, GMPPA, PACC1, ANKRD30A, SPDEF, BMPR2, DESI1, PA2G4, RPS2, DDX46, EHBP1, AP2M1, PCDH20, MYDGF, UHMK1, TMEM258, C1orf198, SMYD3, NPNT, BPNT1, HSBP1, ZNF746,
PBDC1, ENOPH1, XPR1, MYC, IFITM3, SBDS, AGR2, SLC22A4, TUBD1, HERC6, BCYRN1, ARHGAP21, PTGER4, DSG2, MTA1, SERPINH1, RAB7A, LOC100132247, GMDS, ARGLU1, RIC8B, BTG3, SEC11C, TFF3, TESK2,
PNKD, SIRPA, PAXIP1, TAGLN2, TOP2B, LRP1B, NANS, SNORA2B, DOCK5, MCOLN1, PSMD11, DRG1, STK26, BET1, CPEB4, TMEM208, ERGIC3, SURF6, TPRG1, MAP2K1, UBQLN2, TMEM62, ZNF689, TOMM40, ARL2BP,
ERF, SEPHS2, LAD1, IFITM1, UQCRC1, SRP68, SEC61B, TBL1XR1, SCARNA9, STOML2, CENPU, GUCY1A2, MACIR, CACNB3, STAG3L3, TFPT, PSMG2, MRGBP, OSBPL1A, HIBADH, ORMDL3, LPCAT3, MYCBP, TMEM42, NTHL1
